Organism: Homo sapiens
Source: Harmonizome dataset Tahoe Therapeutics Tahoe 100M Perturbation Atlas
Set type: drug perturbation
Association: gene-drug perturbation associations by differential expression of gene following drug perturbation
Measurement: gene expression by RNA-seq

Increased expression (100):
ERRFI1 PSD3 FAM13A MBOAT2 GRB10 BAIAP2L1 ZNF292 AKAP12 ITGA6 SLC20A1 UACA RPS2 SLMAP NEK7 B4GALT5 PRAG1 OSBPL3 SLC5A3 PTPRR MXI1 KCNK1 ANLN DPY19L1 NPTN NCKAP1
OGA HPCAL1 PNISR ESYT2 FGD4 PARP8 PTMA GPCPD1 NOS1AP PPP2R2A BHLHE40 RYK ARRDC3 ZNF706 PPARG RNF145 SSBP2 DCBLD2 AFDN AGFG1 TOP2A TPD52 CDH17 TRIO YAP1
RNF149 MKI67 EFNA5 RICTOR ZFR TJP2 ABHD17C ARHGAP26 GNAQ SERTAD2 PCSK5 RPS7 PTBP2 RREB1 FAM107B SPATS2L SPOPL FAR1 BIRC2 USP3 PUM2 BRWD3 G2E3 EXOC1 LGR4
PRELID2 CAPRIN2 TRA2A EGLN1 LUC7L3 PGAP1 ANKRD10 PTPRJ ABTB2 TMEM65 FA2H ARHGAP29 PHF21A XPR1 TSC22D2 OSBPL1A CENPF SPTBN1 CLMN UBE2E1 TGFBR2 GNAI1 MNMIP1 HP1BP3 PPP1CB

Decreased expression (100):
TMSB10 UBC TXNRD1 SMURF1 IGFBP3 LAMB3 DHRS9 RABGEF1 SACK1A HMGA1 EGFR F3 CD55 EZR VIM HERC4 ARPC1A ARPC1B EGR1 LOC112694756 PABPC1 ZSWIM6 LMO7 GREB1L KLK10
GAPDH APLP2 TRRAP TPT1 TXNIP YWHAZ ITGA2 MXD1 AHNAK UBE2H MCL1 FTH1 LDHA LAMA4 MAP4K4 PDXDC1 EXT1 ARF4 TAX1BP1 CAP1 RIOK3 AKAP9 CALU FBXO11 RASAL2
TPM4 GPRC5A CALM2 FTL SEC31A TM4SF1 GFPT1 PARD3 PDLIM5 IQGAP1 PITPNC1 HDLBP CD59 LAMC2 BLZF1 ITGB1 TMBIM1 DIAPH1 SRRM2 GOLGB1 ZCCHC7 DOCK5 RRBP1 CLMP ACTN4
HSP90AA1 ETS1 TJP1 HSP90AB1 PCBP2 ARIH1 OSMR TAOK3 EEF2 AKAP13 DDX60L OXSR1 ARPC2 SMC3 LRRFIP1 PHLDA1 MORF4L2 SKAP2 S100A11 ABL2 GULP1 B2M PMM2 TRIP12 ANTXR2

Set: Fostamatinib (disodium hexahydrate)_AsPC-1
Fostamatinib (disodium hexahydrate) perturbation in AsPC-1 cell line (Tahoe Therapeutics)
